Organism: Homo sapiens
Source: Harmonizome dataset Tahoe Therapeutics Tahoe 100M Perturbation Atlas
Set type: drug perturbation
Association: gene-drug perturbation associations by differential expression of gene following drug perturbation
Measurement: gene expression by RNA-seq

Increased expression (100):
- PM20D1 (peptidase M20 domain containing 1)
- SLC2A3 (solute carrier family 2 member 3)
- ASPH (aspartate beta-hydroxylase)
- GRAMD1B (GRAM domain containing 1B)
- ERRFI1 (ERBB receptor feedback inhibitor 1)
- DYNC1H1 (dynein cytoplasmic 1 heavy chain 1)
- BZW1 (basic leucine zipper and W2 domains 1)
- HSPA8 (heat shock protein family A (Hsp70) member 8)
- PITPNC1 (phosphatidylinositol transfer protein cytoplasmic 1)
- SPTBN1 (spectrin beta, non-erythrocytic 1)
- HSP90AA1 (heat shock protein 90 alpha family class A member 1)
- NAMPT (nicotinamide phosphoribosyltransferase)
- ATP2B1 (ATPase plasma membrane Ca2+ transporting 1)
- NEK7 (NIMA related kinase 7)
- EEF1A1 (eukaryotic translation elongation factor 1 alpha 1)
- TMX4 (thioredoxin related transmembrane protein 4)
- NCAM1 (neural cell adhesion molecule 1)
- MCL1 (MCL1 apoptosis regulator, BCL2 family member)
- SLC7A2 (solute carrier family 7 member 2)
- AGFG1 (ArfGAP with FG repeats 1)
- CDH11 (cadherin 11)
- GBE1 (1,4-alpha-glucan branching enzyme 1)
- ELL2 (elongation factor for RNA polymerase II 2)
- TM4SF1 (transmembrane 4 L six family member 1)
- HNRNPA2B1 (heterogeneous nuclear ribonucleoprotein A2/B1)
- RGS2 (regulator of G protein signaling 2)
- PRELID2 (PRELI domain containing 2)
- PCBP3 (poly(rC) binding protein 3)
- PJA2 (praja ring finger ubiquitin ligase 2)
- RAB3B (RAB3B, member RAS oncogene family)
- FMNL2 (formin like 2)
- BMP6 (bone morphogenetic protein 6)
- STC1 (stanniocalcin 1)
- MCTP1 (multiple C2 and transmembrane domain containing 1)
- CTSL (cathepsin L)
- CRIM1 (cysteine rich transmembrane BMP regulator 1)
- RPH3AL (rabphilin 3A like (without C2 domains))
- TNPO1 (transportin 1)
- ANXA5 (annexin A5)
- RPS2 (ribosomal protein S2)
- LAMC1 (laminin subunit gamma 1)
- KYNU (kynureninase)
- HIF1A (hypoxia inducible factor 1 subunit alpha)
- HSP90AB1 (heat shock protein 90 alpha family class B member 1)
- MLKL (mixed lineage kinase domain like pseudokinase)
- HIVEP2 (HIVEP zinc finger 2)
- ATP13A3 (ATPase 13A3)
- PLAUR (plasminogen activator, urokinase receptor)
- FAT1 (FAT atypical cadherin 1)
- BTAF1 (B-TFIID TATA-box binding protein associated factor 1)
- ITGA2 (integrin subunit alpha 2)
- BDNF (brain derived neurotrophic factor)
- HOOK2 (hook microtubule tethering protein 2)
- GFPT2 (glutamine--fructose-6-phosphate transaminase 2)
- EIF4H (eukaryotic translation initiation factor 4H)
- SLC39A8 (solute carrier family 39 member 8)
- ITGB1 (integrin subunit beta 1)
- CFLAR (CASP8 and FADD like apoptosis regulator)
- HNRNPH1 (heterogeneous nuclear ribonucleoprotein H1)
- SLF1 (SMC5/6 complex localization factor 1)
- MYH9 (myosin heavy chain 9)
- PPP1R3C (protein phosphatase 1 regulatory subunit 3C)
- RNF19A (ring finger protein 19A, RBR E3 ubiquitin protein ligase)
- IPO7 (importin 7)
- DDIT4 (DNA damage inducible transcript 4)
- XPO1 (exportin 1)
- ADARB2 (adenosine deaminase RNA specific B2 (inactive))
- ESYT2 (extended synaptotagmin 2)
- ITPRID2 (ITPR interacting domain containing 2)
- DDX3Y (DEAD-box helicase 3 Y-linked)
- NEDD4L (NEDD4 like E3 ubiquitin protein ligase)
- CREB3L2 (cAMP responsive element binding protein 3 like 2)
- GPAT3 (glycerol-3-phosphate acyltransferase 3)
- PDLIM5 (PDZ and LIM domain 5)
- GREM2 (gremlin 2, DAN family BMP antagonist)
- DDX3X (DEAD-box helicase 3 X-linked)
- TGFBI (transforming growth factor beta induced)
- HDAC4 (histone deacetylase 4)
- CTNNAL1 (catenin alpha like 1)
- RAB27B (RAB27B, member RAS oncogene family)
- NPM1 (nucleophosmin 1)
- TEX10 (testis expressed 10)
- IFIT3 (interferon induced protein with tetratricopeptide repeats 3)
- MATR3 (matrin 3)
- KDM3A (lysine demethylase 3A)
- EIF4A2 (eukaryotic translation initiation factor 4A2)
- ANLN (anillin, actin binding protein)
- BCAR3 (BCAR3 adaptor protein, NSP family member)
- KHDC4 (KH domain containing 4, pre-mRNA splicing factor)
- YWHAE (tyrosine 3-monooxygenase/tryptophan 5-monooxygenase activation protein epsilon)
- TEAD1 (TEA domain transcription factor 1)
- HNRNPA3 (heterogeneous nuclear ribonucleoprotein A3)
- DENND3 (DENN domain containing 3)
- RRM2 (ribonucleotide reductase regulatory subunit M2)
- PPFIBP1 (PPFIB scaffold protein 1)
- STAT1 (signal transducer and activator of transcription 1)
- ACSL4 (acyl-CoA synthetase long chain family member 4)
- BASP1 (brain abundant membrane attached signal protein 1)
- ADARB1 (adenosine deaminase RNA specific B1)
- SPTAN1 (spectrin alpha, non-erythrocytic 1)

Decreased expression (100):
HSP90B1, TMSB10, VIM, GAPDH, GDA, ZC3HAV1, PTMA, SEMA3A, PSD3, LIMCH1, RPS6, ADAMTS6, CYP1B1, FN1, RASSF8, IGFBP3, NALF1, HSPA5, S100A6, FTL, ASH1L, HERC4, PDE3A, RPLP1, SMYD3,
P4HB, RBMS3, RPL37A, SPOCK1, CANX, SERPINE2, COL4A5, MAML3, COL4A6, SLC38A2, NUCKS1, JMJD1C, RPS3, RPL23, PABPC1, RPS19, RPS12, RPL19, PBX1, RPL31, SCD, RPL35A, RPL12, MDM2, MT2A,
CD55, EIF1, RPL26, RPS8, RPL36, EGR1, RACK1, RPL13A, DNER, CALR, SLC7A11, RPL9, RPS14, PFN1, PTEN, RPS27, DCBLD2, PDE4D, HLA-A, SRGAP1, MON2, PCBP2, PDIA3, VDAC1, RPL34,
RPS4X, EEF2, ZCCHC7, BIRC6, CUX1, SBF2, PLEKHA5, MTHFD1L, KTN1, MAP1B, HLA-B, RBPJ, KMT2C, CDC42BPA, RPL11, TRIO, PRRC2C, ITGBL1, MKLN1, GARS1, RPLP2, IARS1, NF1, WSB1, CSGALNACT1

Gene set: Sunitinib_NCI-H460
Sunitinib perturbation in NCI-H460 cell line (Tahoe Therapeutics)
